Importazole
Homo sapiens, Enrichr library LINCS L1000 Chem Pert Consensus Sigs

Set type: genes differentially expressed after treatment with a drug or compound
Resource: https://maayanlab.cloud/sigcom-lincs/#/Download

Up-regulated or higher (245):
ABHD11 ACAT2 ACKR3 ACP5 ADAMTS1 ADO AHCY AHNAK2 ALOX5 AMDHD2 ANGPTL2 ANKRD10 ARL4C ARMCX1 ASS1 ATF3 ATF5 ATP5F1D BHLHE40 BHLHE41 BMP2 CAD CAPG CAPN3 CCL13
CCN3 CDC25B CDK4 CDKN1A CFB CHI3L1 CHRNA3 CHST2 CLEC2B CLEC7A CLGN CLN3 COL10A1 COL14A1 COMP CPA3 CRABP2 CRISPLD2 CRY1 CSTB CTNS CTSK CUTA CXCL14 CXCL3
CYP1B1 CYP51A1 DBI DDB2 DDX39A DHCR24 DHCR7 DOK5 DPP4 DUSP3 DUSP5 DVL2 DYRK3 EBP EGR2 EMP1 EMP3 ENO2 ENOPH1 ERG28 EVI2A FADS1 FADS2 FAM50A FAP
FASN FCGR2B FDFT1 FDPS FEN1 FOSL1 FOSL2 FST GAL GAS1 GATA6 GDF15 GEM GGCT GNPDA1 GPNMB GPX4 GREM1 GSPT2 HCFC1R1 HDAC9 HDHD3 HERC5 HMGCR HMGCS1
HMOX1 HS1BP3 HS3ST2 HSD17B14 HSD17B7 HSPA2 ID2 IDI1 IFI30 IFIT3 IFRD2 IGFBP6 IL1RN INSIG1 IRAK1 JUND KCNN2 KIAA0930 KLF11 KLHL21 KLK10 KLK11 KRT14 KRT15 KRT16
KRT17 KRT75 LAMP3 LDLR LMNA LONP1 LPIN1 LRFN4 LRRC15 LRRC32 LSS LUM LY96 MAD1L1 MAF MAFB MCOLN1 MGAT4B MMP12 MMP3 MSMO1 MVD NDFIP1 NEFH NEU1
NFKBIA NOAZFP NPC1 NPC2 NSDHL NUPR1 PAK1IP1 PANK3 PCNA PDGFRL PEPD PER3 PHYH PI3 PIP PLA2G15 PLAAT3 PLAU PNP PPIF PPL PRUNE2 PSMB8 PTGER4 PTP4A2
PTP4A3 QDPR QPRT RETREG2 RGS2 RRAGC RRAGD RRS1 RUNX1 SAC3D1 SC5D SCAND1 SCD SCG2 SCGB2A2 SCO2 SDC4 SDCBP SERPINB5 SESN1 SHOX2 SIGLEC15 SLC19A2 SLC25A1 SLC3A2
SLC5A6 SLC61A1 SLC7A8 SLCO4A1 SORD SPON2 SPRY2 SQLE SQSTM1 SRD5A1 SREBF2 STAT5A STK26 STUB1 SUV39H1 TECR TFF1 TFRC TIMM9 TM4SF1 TM7SF2 TMEM158 TMEM97 TNFAIP2 TNFAIP6
TNFRSF14 TPP1 TPSAB1 TPSB2 TRIM29 TSPAN8 TXLNA UAP1L1 UTP14A VAT1 VDR VEGFA VGLL4 WDR45 XBP1 ZDHHC11 ZFP36L1 ZFP36L2 ZNF318 ZNF593

Down-regulated or lower (248):
COG5 PPP1R12A HMBOX1 ARFGEF1 ROCK1 MACF1 PEG3 BBX TMSB15A SRGN PDE4D TGFBR2 LIMCH1 DNAJB4 NEDD9 EXT1 LAMB1 TRH ABLIM1 EDN3 ZEB1 UCHL1 SOX17 AKR1B10 CLU
ABCG2 CUL1 EHBP1 TES LAPTM5 TXNIP PDIA4 VPS13B MECOM AXL IGFBP2 IL18 ACSL5 FNDC3B NTS FBN2 MSX1 PLCB1 MT1E AGPS SPARCL1 FRYL FILIP1L SSR3 SERPINA1
DDHD2 PRDX1 ITM2C CSGALNACT1 WWTR1 CPM STK39 GPATCH8 ARHGDIB ABCG1 SMARCA1 GLRX TLR4 CAV2 ERBIN NEK7 APLP2 COL21A1 SORL1 WIF1 DLD SEMA3A ABCA1 CES1 FGA
CCN2 FYN PON2 RDX PTPRD UBE3C MTUS1 VWF NOTCH2NLA COL2A1 MAOB CSRP2 ORC5 OSTF1 ATXN1 SLC16A4 APOH TCAF1 MRPL42 ITGA6 FBLN5 ZNF277 STK17A KLHDC10 GCLC
SLC7A11 TMEM47 PRAME FKBP11 VRK2 TAX1BP1 SYT1 NMT2 CA2 MNAT1 SERPINB9 COL4A6 BAG3 NDUFS4 GNLY TCF4 RERE PRKACB LANCL1 IGF1R SCGB2A1 TLE4 MET JMJD6 PAPOLA
FAXDC2 WNT5A AKAP12 ZNF516 MBNL2 MYH10 TXNRD1 ATP10D TSPAN13 WDFY3 ADGRG2 CLDN10 RRAS2 CFI ADD3 SMAD3 SLC15A2 C3 RASA1 PBX1 SMURF2 PDGFC SCRG1 TGM2 STRN3
ADAM19 COL4A5 CNN3 DST F2RL1 GCC2 ERP44 LIMS1 DHX40 HCLS1 FGG NOTCH2 ECI2 CP LPAR1 TRHDE KRT18 A2M SYNE1 PMPCB CHIC2 ZDHHC17 CACNA1D GCLM RFTN1
AKR1C3 LPP S100P ARID4B ROCK2 PFN2 UGP2 BCHE PPP3CA SPRED2 HSPA1A MT1M CD200 GLIPR1 FN1 EMX2 NCOA3 GZMK LAMC1 ACTG2 CASP2 MPZL2 MYCBP GRIA2 REV3L
PTCH1 FGB TSPAN7 MT1F ASCC3 PLPPR1 FKBP1B SERPINA3 LAMA4 ZBTB38 SEC14L1 MAPK1 RAPGEF2 MBNL1 TBL1XR1 AKAP9 PHACTR2 ASRGL1 ATF6 ANP32A NSF ALDH1A1 THBS1 DOCK4 NQO1
CAP2 CCND2 CUX1 DHRS3 NCALD DGUOK NRCAM STK32B ATP1A2 SPAG9 AKR1C2 AKR1C1 EIF5A USP9X NR2F2 PAM NPTX2 ZMYND8 CTSC MYO10 PLOD2 ZBTB20 STXBP6
